Set: ADAM17
Species: Homo sapiens
Database: Harmonizome dataset LINCS L1000 CMAP CRISPR Knockout Consensus Signatures
Description: ADAM metallopeptidase domain 17. This gene encodes a member of the ADAM (a disintegrin and metalloprotease domain) family. Members of this family are membrane-anchored proteins structurally related to snake venom disintegrins, and have been implicated in a variety of biologic processes involving cell-cell and cell-matrix interactions, including fertilization, muscle development, and neurogenesis. The protein encoded by this gene functions as a tumor necrosis factor-alpha converting enzyme; binds mitotic arrest deficient 2 protein; and also plays a prominent role in the activation of the Notch signaling pathway. [provided by RefSeq, Jul 2008] (NCBI Entrez Gene Database, 6868)
Link: https://ncbi.nlm.nih.gov/gene/6868
Set type: gene perturbation
Association: gene-gene associations by differential expression of gene A following perturbation of gene B
Measurement: gene expression by L1000 assay

Increased expression (249):
MT1F TNFAIP3 CXCL8 TFPI TIMM22 EIF1AY TNFSF10 LMO2 FABP7 KYNU FCGBP MT1E VAMP8 GLIPR1 COG7 CHP1 TM4SF1 PEG3 ANXA1 CDH2 S100A7 SPRR3 CSTA SLPI KCNJ16
MAL HSPA1A UCHL1 TOX DEFB1 ABCG2 SLC4A4 MT1M CHI3L2 RPS4Y1 MT1HL1 IFIT1 LITAF CRIPT MT1H PI3 MT1G IFI27 ISG20 LGALS13 LAMP3 SAT1 LYN PTHLH RAP1B
MT2A ATF3 RNF167 PSMB8 GOLT1B DDX3Y IFIT3 NEU1 CREM ADO OXTR AK4 MYBPC1 CD59 ISG15 IFI44L NDUFB5 HEY1 CA2 CLDN10 KRT13 PROM1 DRC9 DIO2 AQP4
RAB21 CCK CETN2 PADI2 PDE4B IL15 PTGER4 PIPOX EDN3 RTP4 LEPROT KRT7 SNX3 IL1R2 YPEL5 MT1X REEP5 PRKCQ HSPD1 PITX3 PLSCR1 MYO1C RAB8B RNASET2 C1orf54
KDM5D IFT52 ATP5F1C CIB1 ARPC5 FTH1 BCAT1 MLF1 TMOD1 DHRS9 MAFF MBOAT7 HOMER1 GABRP UGT2B28 EPAS1 TSPAN31 PON2 DNAJB4 RARRES1 HOPX FOXG1 DOK5 HNMT LAGE3
CDKN1A BTG3 IQCK ATOX1 GPX1 TMEM59 KRT81 MAGEA3 TAGLN2 SLC22A4 S100A10 FXYD5 DAZAP2 CDC42 BST2 IFI44 PIK3C3 MUC5AC EFHD1 NCOA4 C1QBP PRKCH CRK PLPBP IER5
FN1 NXT2 UCP2 MRPL18 CHMP1B CCT4 SLC16A4 HERC6 BAALC BBOX1 PAPSS2 SERPINA3 AMDHD2 TMEM100 MICB LMBRD1 UPK1B AKR1B10 ARF3 STX12 MRPL33 GUCY2C HERC5 PPIF TFRC
GPR137B ETNK1 NME5 SRGN PDK4 GNA13 PNO1 PMAIP1 GRAMD2B RPS14P3 ANOS1 PDE8B RND1 DMAC2L RIPK2 FGG NRCAM CCNG1 LZTFL1 SGK1 SLC29A3 CSTB DTNA EYA2 SF3B5
IFNGR1 TNNT1 LY96 ZG16 RMDN3 SPINK2 SP110 COQ10B ATRAID FAM107A ERP44 RPL15 C3 CCDC6 SELE GOLGA7 ARMCX6 APOO PSMB9 COX4I1 RNF19A GDI2 TENT5A CYP24A1 CTSS
EIF3H BEX4 KLF2 LY6H S100P COX7A2L BBOF1 CRABP1 SLC12A1 RPS27L OSTM1 ARL1 SLC17A5 WWTR1 ANXA2P2 DNAJB9 MYNN BPNT2 AKAP12 KMO OAS2 TMEM242 CCT2 MGAT4A

Decreased expression (249):
NFATC3, CXCL14, LEF1, SMC1A, TFF3, MAP7, TPSAB1, ACSL1, CASP2, AEBP1, FBLN1, RAPSN, PRKDC, SCGB1D2, LSM5, IGFBP5, CDC20, PRDX2, HMGB1, DDAH1, RBM26, PGGHG, SLCO4A1, CPB1, AZGP1,
EXPH5, ACADVL, FBLN2, TIMP3, COMP, MICU2, GSE1, H1-0, SUN1, MPRIP, DCLK1, RXRA, WLS, IKZF1, NBPF10, DEGS1, UBA1, GREM1, PAXIP1, ZDHHC11, EGR3, HOXB6, COLEC12, CELSR1, LUC7L3,
ABCB6, CHAC1, THY1, ANKRD10, SIRT3, CIT, CDC25B, ABCA2, PPP3CA, EIF3B, TARDBP, CD320, JCHAIN, ESRP2, TXLNA, CENPT, COL16A1, ENAH, MTA1, HNRNPA0, APOD, CPA3, SEPTIN10, AVL9, LGR5,
PTCH1, ARID1A, SEMA4D, GATA2, SLTM, HNRNPH3, GPSM2, CRISP3, ACTN4, CRISPLD2, ELN, PRPF3, IGHMBP2, NCOA2, HOXC6, MAD1L1, FASN, TMEM158, G0S2, CEACAM6, CCL19, TTC39A, MMP2, SFRP4, SEMA3C,
ESR1, RNF43, PCOLCE, CDK5RAP3, PRRC2A, PLXNB2, RAB25, TBC1D16, DCN, PDGFRB, EPB41L4B, CCNL2, CDH11, DVL1, MYH11, PAFAH1B1, GABBR1, PTPN13, RCAN2, CTBP2, ERBB3, COL6A3, ZFP36L1, NEAT1, CHKB,
FAM3C, CEL, NEO1, IGFBP6, PER3, COL6A2, MCF2L, SLC20A1, MICAL3, LMNB2, TCN1, SLC29A1, TECR, GOLIM4, DGS2, CILP, NOTCH2, C1R, NAV2, AGTR1, PILRB, OGT, DNMT1, DDX3X, GRAMD4,
MAZ, PLA1A, PRUNE2, DYNC1H1, AKT1, TAGLN, SRSF11, ACSL5, CD209, UPF3B, ANGPTL2, BGN, FCER1A, UCKL1, RPA1, TGFB1, MCOLN1, GRIA2, DGCR8, ACIN1, FSTL1, ATP2A3, SKIC2, TM7SF2, CLIP2,
PRG2, PLXNC1, KIAA0930, ECM1, EIF4H, ENPP2, LOXL1, HNRNPR, PLEC, SPG11, EDRF1, PIN1, TOP2A, INTS1, CCP110, ZZEF1, SLC37A4, EIF2AK2, PDZRN3, NSUN5P1, NINL, RBM10, HNRNPH1, SLC39A6, CUEDC1,
TOB2, PRKD2, NCOR2, ASNS, HOOK2, CYFIP2, USP7, NBEAL2, KANK2, SNRNP200, MFAP2, TUBB4B, RCAN1, TUBB3, CLK2, SERINC5, SLC16A6, REC8, TMEM131, KDM6A, CCNA2, PIAS3, BCR, PNN, AKAP8L,
CERK, BICD2, ACAD8, XIC, IPO9, DMXL2, NAPA, KLF13, NUMA1, RPL10, TCFL5, IRS1, LRRC15, KPNB1, STK38, EIF4G3, CTSK, SLC7A1, LSR, ZC3H11A, NKTR, SLC4A2, SON, FUBP1
